Mozavaptan_NCI-H596
Homo sapiens, Harmonizome dataset Tahoe Therapeutics Tahoe 100M Perturbation Atlas

Mozavaptan perturbation in NCI-H596 cell line (Tahoe Therapeutics)

Set type: drug perturbation
Association: gene-drug perturbation associations by differential expression of gene following drug perturbation
Measurement: gene expression by RNA-seq

Increased expression (100):
- PDE10A (phosphodiesterase 10A)
- IGF2 (insulin like growth factor 2)
- EFNA5 (ephrin A5)
- SEPTIN9 (septin 9)
- NAMPT (nicotinamide phosphoribosyltransferase)
- NALF1 (NALCN channel auxiliary factor 1)
- HSP90AA1 (heat shock protein 90 alpha family class A member 1)
- DNAJC5 (DnaJ heat shock protein family (Hsp40) member C5)
- FN1 (fibronectin 1)
- HERC4 (HECT and RLD domain containing E3 ubiquitin protein ligase 4)
- HSPD1 (heat shock protein family D (Hsp60) member 1)
- TPM3 (tropomyosin 3)
- FTL (ferritin light chain)
- ZNF292 (zinc finger protein 292)
- PDLIM5 (PDZ and LIM domain 5)
- ELL2 (elongation factor for RNA polymerase II 2)
- GBE1 (1,4-alpha-glucan branching enzyme 1)
- CHST11 (carbohydrate sulfotransferase 11)
- FAM13A (family with sequence similarity 13 member A)
- USP9X (ubiquitin specific peptidase 9 X-linked)
- PRELID2 (PRELI domain containing 2)
- DDX1 (DEAD-box helicase 1)
- TAS2R14 (taste 2 receptor member 14)
- RORA (RAR related orphan receptor A)
- KCMF1 (potassium channel modulatory factor 1)
- BACE2 (beta-secretase 2)
- TAF1D (TATA-box binding protein associated factor, RNA polymerase I subunit D)
- WAC (WW domain containing adaptor with coiled-coil)
- TOP1 (DNA topoisomerase I)
- ITPR2 (inositol 1,4,5-trisphosphate receptor type 2)
- KMT2E (lysine methyltransferase 2E (inactive))
- REV3L (REV3 like, DNA directed polymerase zeta catalytic subunit)
- SYT1 (synaptotagmin 1)
- LIMCH1 (LIM and calponin homology domains 1)
- OGA (O-GlcNAcase)
- HSPA8 (heat shock protein family A (Hsp70) member 8)
- DNAJC3 (DnaJ heat shock protein family (Hsp40) member C3)
- PHC3 (polyhomeotic homolog 3)
- IGF2BP3 (insulin like growth factor 2 mRNA binding protein 3)
- PTPRM (protein tyrosine phosphatase receptor type M)
- PREPL (prolyl endopeptidase like)
- LRRFIP1 (LRR binding FLII interacting protein 1)
- RBPJ (recombination signal binding protein for immunoglobulin kappa J region)
- ENO1 (enolase 1)
- HSP90AB1 (heat shock protein 90 alpha family class B member 1)
- AGAP1 (ArfGAP with GTPase domain, ankyrin repeat and PH domain 1)
- HELZ (helicase with zinc finger)
- BRD4 (bromodomain containing 4)
- USP25 (ubiquitin specific peptidase 25)
- ANKRD12 (ankyrin repeat domain 12)
- GOLGB1 (golgin B1)
- B2M (beta-2-microglobulin)
- PRRC2C (proline rich coiled-coil 2C)
- ERC1 (ELKS/RAB6-interacting/CAST family member 1)
- PDIA6 (protein disulfide isomerase family A member 6)
- PTMA (prothymosin alpha)
- SEMA3A (semaphorin 3A)
- RSF1 (remodeling and spacing factor 1)
- USP34 (ubiquitin specific peptidase 34)
- PDIA3 (protein disulfide isomerase family A member 3)
- PARD3 (par-3 family cell polarity regulator)
- AKT3 (AKT serine/threonine kinase 3)
- GPHN (gephyrin)
- XPO1 (exportin 1)
- RPLP1 (ribosomal protein lateral stalk subunit P1)
- HNRNPH1 (heterogeneous nuclear ribonucleoprotein H1)
- SRRM2 (serine/arginine repetitive matrix 2)
- IMMP2L (inner mitochondrial membrane peptidase subunit 2)
- HNRNPDL (heterogeneous nuclear ribonucleoprotein D like)
- RPS3 (ribosomal protein S3)
- CARD16 (caspase recruitment domain family member 16)
- SOS1 (SOS Ras/Rac guanine nucleotide exchange factor 1)
- KIF5B (kinesin family member 5B)
- PPP2R2A (protein phosphatase 2 regulatory subunit Balpha)
- NPM1 (nucleophosmin 1)
- PKM (pyruvate kinase M1/2)
- JARID2 (jumonji and AT-rich interaction domain containing 2)
- ESYT2 (extended synaptotagmin 2)
- ABL2 (ABL proto-oncogene 2, non-receptor tyrosine kinase)
- ABCA1 (ATP binding cassette subfamily A member 1)
- VAPA (VAMP associated protein A)
- CCDC88A (coiled-coil and HOOK domain protein 88A)
- CSDE1 (cold shock domain containing E1)
- OSBPL8 (oxysterol binding protein like 8)
- ZCCHC7 (zinc finger CCHC-type containing 7)
- RPS12 (ribosomal protein S12)
- RBM26 (RNA binding motif protein 26)
- SND1 (staphylococcal nuclease and tudor domain containing 1)
- PTK2 (protein tyrosine kinase 2)
- RPL11 (ribosomal protein L11)
- RLF (RLF zinc finger)
- CANX (calnexin)
- SLC38A2 (solute carrier family 38 member 2)
- FNIP1 (folliculin interacting protein 1)
- MBNL2 (muscleblind like splicing regulator 2)
- MEF2A (myocyte enhancer factor 2A)
- RIOK3 (RIO kinase 3)
- NAV2 (neuron navigator 2)
- NBAS (NBAS subunit of NRZ tethering complex)
- HNRNPC (heterogeneous nuclear ribonucleoprotein C)

Decreased expression (100):
GAPDH, GPC6, SLC5A3, TENM3, ANKHD1, P4HA1, CD2AP, ACTG1, RB1CC1, HSPA5, VMP1, NFAT5, KMT2C, NIPBL, IGFBP3, VCL, FLNB, RICTOR, RPS8, VIM, ZFAND3, SEC31A, MAP4, MAML2, QKI,
MACF1, CD55, ARID4B, EIF1, UBR5, COPB2, YWHAZ, PPP3CA, ITGB1, NDRG1, ZMYND8, RTN4, JMJD1C, RPL26, GNAS, RPS27A, HIF1A, SPARC, TPT1, PGK1, PEG10, EEF2, DST, RPL34, RBM25,
ASCC3, ANKRD17, RPLP0, GNB1, PTPN12, GOLGA4, STK4, BHLHE40, RPL23, KMT2A, RPS6, ZNF148, ERRFI1, AHNAK, STC1, ERO1A, SERPINE1, PDE4D, LRP1B, CDC42BPA, FRMD5, RPL35A, CTNNA1, RAD21, RPS23,
RRBP1, LAMA4, MSN, RPS16, TBL1XR1, IFIT2, EZR, RABGAP1L, LDHA, RPL17-C18orf32, NAP1L1, IGF2BP2, STAT1, CD44, EXT1, PIK3C2A, NR3C1, PHF21A, LRBA, DIAPH2, EGR1, GSK3B, SLC7A11, SEPTIN7, ACTN4
